Organism: Homo sapiens
Source: Enrichr library RNAseq Automatic GEO Signatures Human
Set type: genes differentially expressed between conditions of a GEO RNA-seq study

Up-regulated or higher (250):
COL4A1, DNAH10, CADPS2, OLFM3, BEST3, ZKSCAN2, PRKCZ, ABC14-864958H18.2, SMG1P4, NPHP3-ACAD11, EYA4, AK9, ARPC4-TTLL3, AP000275.65, CARINH, POLR2J2, CELF6, TMEM184A, MYO5A, TMEM86A, SORBS1, GFI1, HDAC1P2, TEKT4P2, DCDC2B,
OSBPL5, RERG, TRO, AC254944.1, GCSHP3, RP11-111F5.2, AP000866.1, RNF144B, EML5, RP11-313P13.4, TSPAN12, SULT1A3, EYA3, INO80B, FCHSD2, PLCL2, HLA-DMA, ZNF702P, PIK3R3, JHY, FSCN1P1, CTC-325H20.7, RP11-463D19.2, CARMIL1, PRDM11,
ADAMTS12, RP11-144O23.8, GRID2IP, SEMA3D, PPIAL4A, AMZ1, DND1, KCTD19, NEO1, BZW1P2, CNTN1, FEZ1, MBD5, TENM3, PEAK1, IL15, RP11-411B6.6, TTBK1, CADM1, MAML2, KCTD1, LIPG, ZNF816-ZNF321P, RPS4XP5, GANAB,
OSCAR, FAT1, PTPRK, ALCAM, MTCL1, ZNF223, CD180, IGSF11, SLC25A21, MAPK4, CORT, FGF14, DDX11L9, PALM2AKAP2, EXD2, ARHGEF12, PARP14, DLC1, EXTL1, AC241377.1, TCAP, SINHCAFP1, NCR3LG1, RP11-50E11.2, SEMA6D,
GOLGA8R, OR1F1, BLOC1S5-TXNDC5, FCER1G, ZNF227, RADX, ERBB4, RP11-1415C14.3, FUT2BP, RFTN1P1, MTUS1, SYBU, ATP1A1, CPE, SAMD9L, SPAG4, BEST4, GARIN1A, AC090094.1, ERAP1, RNF223, RP11-295K3.1, ZNF165, TUBB4A, AC243687.1,
SLC45A1, ZBTB3, FAM27B, BTBD8, RP4-539M6.19, NRBF2P5, RP13-685P2.7, CTSF, ZNF416, GATD3, CTIF, FAM110B, EHHADH, ATP10D, TNS4, ASRGL1, SMAD9, SHROOM1, HLA-DQB1, SYTL3, ZFP91-CNTF, TEKT2, CCDC158, SNCAIP, OLFM5P,
PLA2G12A, GCHFR, SH3PXD2A, TIAM1, TUBA8, SNURF, REDIC1, HERC6, VSIG10L, RP11-864I4.1, LRBA, TMCC3, RNF39, LACC1, KRT8P33, CD24, DSCAML1, RGS11, RP11-140L24.4, DSC2, LIN7A, INTS4P1, PHF3, ROPN1L, HNRNPA1P14,
BET1L, RIMBP3C, UNC13C, AC096949.1, COLQ, MKRN3, ABI3BP, CYP21A2, MORF4, PLAAT4, AC010547.9, FSCN2, SV2B, SMIM17, BBS1, CYP2T1P, KCTD12, ITGB1P1, SLC35E2A, ZNF556, NECTIN3, SNX20, CNTNAP3P1, CDYL2, ZNF691,
RP11-347C12.1, PCDHGA12, SOX7, ADAM28, DCC, PELI2, PGF, RP11-611O2.3, TRIM74, LLNLF-176F2.1, KIF5C, HCG27, LCA5, CSKMT, PHKA1P1, SLAMF6, PCDHGA4, RP3-449O17.1, EXOC3L1, DNAJC6, LAMA1, APLP1, LCNL1, AGAP12P, RNF222,
B3GALT2, CRMP1, ZNF619, GNRHR, TRPC3, MRGPRX3, CNR1, PSMB8, ECE1, AC026348.1, MACF1, HERC3, AFAP1L2, MGARP, RGPD6, ADGRV1, LAMB4, TNN, OTUD6A, HMGB1P14, CTXND1, CH17-140K24.5, LPAR1, AC009022.1, CTD-3138B18.4

Down-regulated or lower (250):
ABCA4, ABCB5, ABHD12, AC004076.7, AC004556.1, AC008132.13, AC009133.22, AC073333.1, AC104534.3, ACBD6, ACTG1P10, ACTR6, ADA, ADGRB1, ADGRD2, AGAP7P, AL772307.1, AMACR, ANKRD7, ANP32AP1, AP5S1, APOBEC3C, APOC1, APOL4, ARC,
ARF1, ARHGAP11B, ARHGAP23, ARL8A, ARMCX4, ARPC1A, ARPC1B, ATG101, ATP1A2, ATP1A4, ATP5MJ, ATP5PD, ATP6V0E2, ATP6V1F, BACC1, BET1, BMP2, BORCS8, BRI3, BUD23, BUD31, C2CD4D, CBX3P2, CCDC71L, CCDC8,
CCT4P2, CCT8P1, CD247, CDC20B, CDC26, CDC42EP1, CDRT4, CENPH, CFAP91, CISH, CMC4, CNIH3, COA6, CREM, CRLF3, CST3, CTC-451P13.1, DBNDD2, DDR2, DDX1, DDX11L10, DGKI, DTNBP1, DUSP14, EBPL,
ECM1, ECSCR, EIF2S2P3, EMP3, ENOSF1, ESF1, EZH2, FAM110A, FAM156B, FAM89A, FASTK, FCAR, FLVCR2, FRG1DP, FTH1P3, GAPDHP62, GLI1, GORAB, GOT2P3, GP2, GPCPD1, GUSBP9, H3-3A, HAUS2, HNRNPKP4,
HOXC10, HOXC4, HOXC6, HOXC8, HOXC9, HSH2D, HSPB1, IER5, IL2RB, IL33, IMPDH1, INMT-MINDY4, IRF2BP2, ITGB1BP1, KRT10, L3HYPDH, LARP1B, LGALS1, LL0XNC01-116E7.1, MALL, MAP1LC3C, MED10, MICOS10, MISFA, MKKS,
MPP3, MRPL14, MRPL41, MTCO3P12, MTX2, MYDGF, NANP, NDEL1, NDUFB2, NENF, NLRP3, NNMT, NOS2, NOSTRIN, NPFFR1, NPTX2, NUDT19, NUMBL, NVL, NXT1, PACRG, PAPPA, PAQR5, PCDHA8, PCDHGA10,
PKDCC, PLAC9, PLAU, PLAUR, PLIN2, POLE2, POLR1C, POLR2J, POLR3F, PPARG, PRDX6, PROSER2, PTCH1, PYROXD1, RBM34, RBP5, RBX1, REP15, RFTN1, RGS10, RHEB, RHEBL1, RIMBP3B, RINT1, RNASEK,
RNASET2, RP11-1074O12.1, RP11-124L9.1, RP11-195E2.1, RP11-34P1.2, RP11-51F16.9, RP11-651P23.4, RP11-746P2.3, RP11-756A22.7, RP3-469D22.1, RPL14P1, RPL21, RPL35P2, RPL9P7, RPS27, RPS28, RPS3AP6, RTL8C, RUNDC3B, RYR2, S100A6, SELENOM, SELENOS, SEPTIN7P9, SERP1,
SH2B3, SLC35B3, SLC35D3, SLC5A12, SLCO1C1, SMIM26, SMN1, SMPDL3A, SNRPB2, SNRPD3, SNRPE, SNX18P7, SNX5, SOCS1, SOCS2, SOX18, SRI, STAG3L3, STEAP1, TAMALIN, TBXA2R, TECRP1, TLNRD1, TMBIM4, TMEM11,
TMEM147, TMEM156, TMEM242, TMEM60, TMPRSS2, TMSB4X, TNNT1, TP53TG5, TRIAP1, TRIM16, TRIM7, TSLIG3C, TSNAX-DISC1, TTLL2, TVP23C, UBALD2, UQCRFS1P1, WDSUB1, WNK2, WNT5B, ZBTB46, ZFP36L2, ZIC5, ZNF730, ZSCAN12P1

Gene set: Multiforme Consistent Hes3 Interference GSE120647 5
Study: GSE120647
